# CPC006 HT29 24H-abt-751-10.0

Organism: Homo sapiens
Source: Enrichr library LINCS L1000 Chem Pert
Set type: genes differentially expressed after treatment with a drug or compound
Resource: https://clue.io/

Up-regulated or higher (103):
- ACSBG1 (acyl-CoA synthetase bubblegum family member 1)
- ADAM17 (ADAM metallopeptidase domain 17)
- ANAPC13 (anaphase promoting complex subunit 13)
- ANKRA2 (ankyrin repeat family A member 2)
- ANXA11 (annexin A11)
- ARG1 (arginase 1)
- ARHGAP15 (Rho GTPase activating protein 15)
- ARIH1 (ariadne RBR E3 ubiquitin protein ligase 1)
- ASCL1 (achaete-scute family bHLH transcription factor 1)
- ATF7IP (activating transcription factor 7 interacting protein)
- ATP2A3 (ATPase sarcoplasmic/endoplasmic reticulum Ca2+ transporting 3)
- ATRAID (all-trans retinoic acid induced differentiation factor)
- BAHCC1 (BAH domain and coiled-coil containing 1)
- BMP10 (bone morphogenetic protein 10)
- C1orf35 (chromosome 1 open reading frame 35)
- C6orf62 (chromosome 6 open reading frame 62)
- CAND1 (cullin associated and neddylation dissociated 1)
- CAND2 (cullin associated and neddylation dissociated 2 (putative))
- CAPZA2 (capping actin protein of muscle Z-line subunit alpha 2)
- CARTPT (CART prepropeptide)
- CASP1 (caspase 1)
- CD164 (CD164 molecule)
- CDC40 (cell division cycle 40)
- CDX4 (caudal type homeobox 4)
- CENPS (centromere protein S)
- CLDN15 (claudin 15)
- COL4A3 (collagen type IV alpha 3 chain)
- COPZ1 (coat protein complex I subunit zeta 1)
- COX5A (cytochrome c oxidase subunit 5A)
- CPSF7 (cleavage and polyadenylation specific factor 7)
- CTBP2 (C-terminal binding protein 2)
- CYP51A1 (cytochrome P450 family 51 subfamily A member 1)
- DMWD (DM1 locus, WD repeat containing)
- DNASE1L1 (deoxyribonuclease 1 like 1)
- DTNB (dystrobrevin beta)
- EDEM3 (ER degradation enhancing alpha-mannosidase like protein 3)
- EPOR (erythropoietin receptor)
- EZR (ezrin)
- FAM149B1 (family with sequence similarity 149 member B1)
- FBN1 (fibrillin 1)
- FBXO11 (F-box protein 11)
- FGF5 (fibroblast growth factor 5)
- FPR2 (formyl peptide receptor 2)
- FSTL1 (follistatin like 1)
- GDI2 (GDP dissociation inhibitor 2)
- GMDS (GDP-mannose 4,6-dehydratase)
- GNL3LP1 (G protein nucleolar 3 like pseudogene 1)
- GPRASP3 (G protein-coupled receptor associated sorting protein family member 3)
- HEBP1 (heme binding protein 1)
- HLA-B (major histocompatibility complex, class I, B)
- HLA-DRB6 (major histocompatibility complex, class II, DR beta 6 (pseudogene))
- HLF (HLF transcription factor, PAR bZIP family member)
- HLTF (helicase like transcription factor)
- HOMER2 (homer scaffold protein 2)
- HSPG2 (heparan sulfate proteoglycan 2)
- HTR3A (5-hydroxytryptamine receptor 3A)
- IMPG1 (interphotoreceptor matrix proteoglycan 1)
- INTS3 (integrator complex subunit 3)
- ITGB2 (integrin subunit beta 2)
- LDLRAP1 (low density lipoprotein receptor adaptor protein 1)
- LIMCH1 (LIM and calponin homology domains 1)
- LINC00574 (long independently transcribed non-coding RNA 574)
- LMO4 (LIM domain only 4)
- LST1 (leukocyte specific transcript 1)
- MAP1A (microtubule associated protein 1A)
- MIR9-1HG (MIR9-1 host gene)
- NR3C1 (nuclear receptor subfamily 3 group C member 1)
- NR3C2 (nuclear receptor subfamily 3 group C member 2)
- NTRK2 (neurotrophic receptor tyrosine kinase 2)
- OGFOD1 (2-oxoglutarate and iron dependent oxygenase domain containing 1)
- PIGB (phosphatidylinositol glycan anchor biosynthesis class B)
- POLR1HASP (POLR1H antisense, pseudogene)
- POP4 (POP4 ribonuclease P/MRP subunit)
- PPARD (peroxisome proliferator activated receptor delta)
- PRPF18 (pre-mRNA processing factor 18)
- PVR (PVR cell adhesion molecule)
- RBM48 (RNA binding motif protein 48)
- RNF19B (ring finger protein 19B)
- SH3BP5 (SH3 domain binding protein 5)
- SLC14A2 (solute carrier family 14 member 2)
- SMPD1 (sphingomyelin phosphodiesterase 1)
- SPATA6 (spermatogenesis associated 6)
- TCERG1 (transcription elongation regulator 1)
- UBE2J1 (ubiquitin conjugating enzyme E2 J1)
- VAV3 (vav guanine nucleotide exchange factor 3)
- ZNF783 (zinc finger protein 783)
- ZNF787 (zinc finger protein 787)
- ZNF79 (zinc finger protein 79)
- ZNF839 (zinc finger protein 839)
- ZNF84 (zinc finger protein 84)
- ZNF93 (zinc finger protein 93)
- ZNHIT1 (zinc finger HIT-type containing 1)
- ZNHIT2 (zinc finger HIT-type containing 2)
- ZNHIT3 (zinc finger HIT-type containing 3)
- ZNHIT6 (zinc finger HIT-type containing 6)
- ZNRF4 (zinc and ring finger 4)
- ZP2 (zona pellucida glycoprotein 2)
- ZPBP (zona pellucida binding protein)
- ZRSR2 (zinc finger CCCH-type, RNA binding motif and serine/arginine rich 2)
- ZSCAN12 (zinc finger and SCAN domain containing 12)
- ZSCAN16 (zinc finger and SCAN domain containing 16)
- ZYX (zyxin)
- ZZEF1 (zinc finger ZZ-type and EF-hand domain containing 1)

Down-regulated or lower (176):
DDX3X, LRPAP1, DOP1A, MELK, COL4A6, SPAG7, ALX1, CUL5, APPBP2, DICER1, ING1, ARID4B, CLTC, CD4, ZWINT, CLEC4A, EGFR, TM9SF3, IGFBP1, PTPRC, COPS8, ABHD2, ATF4, PSME2, ITGB3,
HSP90B1, DUSP3, HSPB1, CASKIN2, CRY2, CALU, GLRA3, CSGALNACT2, ARID5B, CLEC5A, GPR137, IGFBP2, WASF3, TOPBP1, EPB41L1, FXYD3, NPHP4, ACVR1B, HNRNPH2, MTCL1, CDC16, MYDGF, ADAMTS7, PPP6R1, ICAM3,
CDC14B, NENF, COX11, NPY4R, CHEK2, RBM6, ELAC1, FBXO24, CASP10, ABCC6, ACOX3, RARB, NR2F6, ANO10, AURKA, NNT, CTRL, PNLIPRP2, EVX1, HUS1, DLEC1, CES3, HLA-DMB, CEP97, TMEM230,
HLA-DRA, ALDH18A1, TP53BP1, CCPG1, PTK2B, RHOV, CLPP, BSPRY, REEP5, FMO2, ANPEP, DDB2, MYL9, GPX1, LAGE3, CA4, LRRC41, CAPRIN1, IQGAP1, FLJ42627, GNA15, RECK, BBLN, ZNF862, AMPD3,
ADAR, COPS7B, HBB, IFI44L, LSR, HUNK, CD58, GM2A, RAI14, ZNF586, ZNF83, INF2, BPHL, CCL5, HSPH1, ATP5MJ, ZNF451, MLF1, CNOT3, CDK4, CALCRL, EHBP1, NPR2, ENPP1, PMPCA,
DR1, BLK, LLPH, CHPT1, DPF2, ENGASE, DEFB1, FBXO9, CHRNA5, ZNF813, MAPKAPK2, ATXN7L1, CA14, ANKRD2, CDKL3, LDAH, RBM15B, GNAS, APEH, DUT, CTTN, EHMT1, EPHB2, ARTN, CNOT4,
GTF2E2, DBP, ZWILCH, NOS3, KAT6A, FOLH1, CLDN11, BMP15, ACTB, ST3GAL6, DET1, EPS8, COA1, KHDRBS1, AMD1, TXNL4B, ODAD2, COLGALT2, DPM3, HDAC6, BZW1, GPLD1, ANK2, PDIA6, SYPL1,
AGK
